Organism: Homo sapiens
Source: Harmonizome dataset Tahoe Therapeutics Tahoe 100M Perturbation Atlas
Set type: drug perturbation
Association: gene-drug perturbation associations by differential expression of gene following drug perturbation
Measurement: gene expression by RNA-seq

Increased expression (100):
- GBE1 (1,4-alpha-glucan branching enzyme 1)
- EEF2 (eukaryotic translation elongation factor 2)
- P4HA1 (prolyl 4-hydroxylase subunit alpha 1)
- P4HB (prolyl 4-hydroxylase subunit beta)
- NUP58 (nucleoporin 58)
- SLC7A11 (solute carrier family 7 member 11)
- PLOD2 (procollagen-lysine,2-oxoglutarate 5-dioxygenase 2)
- GARS1 (glycyl-tRNA synthetase 1)
- ERO1A (endoplasmic reticulum oxidoreductase 1 alpha)
- HSPA9 (heat shock protein family A (Hsp70) member 9)
- AGAP1 (ArfGAP with GTPase domain, ankyrin repeat and PH domain 1)
- GOLGA4 (golgin A4)
- SMG1 (SMG1 nonsense mediated mRNA decay associated PI3K related kinase)
- PCBP2 (poly(rC) binding protein 2)
- ZFAND3 (zinc finger AN1-type containing 3)
- TTC3 (tetratricopeptide repeat domain 3)
- BTAF1 (B-TFIID TATA-box binding protein associated factor 1)
- VEGFA (vascular endothelial growth factor A)
- ANKRD11 (ankyrin repeat domain 11)
- MYH9 (myosin heavy chain 9)
- SRRM2 (serine/arginine repetitive matrix 2)
- HOOK2 (hook microtubule tethering protein 2)
- TFRC (transferrin receptor)
- INTS6 (integrator complex subunit 6)
- HNRNPA1 (heterogeneous nuclear ribonucleoprotein A1)
- RUNX1 (RUNX family transcription factor 1)
- EEF1A1 (eukaryotic translation elongation factor 1 alpha 1)
- ANK2 (ankyrin 2)
- LDHA (lactate dehydrogenase A)
- HSP90AB1 (heat shock protein 90 alpha family class B member 1)
- ZNF638 (zinc finger protein 638)
- DDIT4 (DNA damage inducible transcript 4)
- PRELID2 (PRELI domain containing 2)
- ARFGEF3 (ARFGEF family member 3)
- RPL3 (ribosomal protein L3)
- FNIP1 (folliculin interacting protein 1)
- PRRC2C (proline rich coiled-coil 2C)
- LRBA (LPS responsive beige-like anchor protein)
- CDC42BPA (CDC42 binding protein kinase alpha)
- SPTAN1 (spectrin alpha, non-erythrocytic 1)
- SFPQ (splicing factor proline and glutamine rich)
- LOC112694756 (uncharaterized LOC112694756)
- GPHN (gephyrin)
- SMYD3 (SET and MYND domain containing 3)
- HSPA8 (heat shock protein family A (Hsp70) member 8)
- COG5 (component of oligomeric golgi complex 5)
- PABPC1 (poly(A) binding protein cytoplasmic 1)
- LRPPRC (leucine rich pentatricopeptide repeat containing)
- OGT (O-linked N-acetylglucosamine (GlcNAc) transferase)
- RAB6A (RAB6A, member RAS oncogene family)
- NPM1 (nucleophosmin 1)
- XPOT (exportin for tRNA)
- ENO2 (enolase 2)
- COG6 (component of oligomeric golgi complex 6)
- MTHFD1L (methylenetetrahydrofolate dehydrogenase (NADP+ dependent) 1 like)
- CLIC4 (CLIC family member 4)
- UBA6 (ubiquitin like modifier activating enzyme 6)
- TMF1 (TATA element modulatory factor 1)
- SND1 (staphylococcal nuclease and tudor domain containing 1)
- EIF4G2 (eukaryotic translation initiation factor 4 gamma 2)
- YEATS2 (YEATS domain containing 2)
- CHRM3 (cholinergic receptor muscarinic 3)
- PSAT1 (phosphoserine aminotransferase 1)
- MTHFD2 (methylenetetrahydrofolate dehydrogenase (NADP+ dependent) 2, methenyltetrahydrofolate cyclohydrolase)
- NAMPT (nicotinamide phosphoribosyltransferase)
- RAB7A (RAB7A, member RAS oncogene family)
- HIVEP2 (HIVEP zinc finger 2)
- CCNL1 (cyclin L1)
- SEC24A (SEC24 homolog A, COPII component)
- NBAS (NBAS subunit of NRZ tethering complex)
- SLC7A5 (solute carrier family 7 member 5)
- HNRNPU (heterogeneous nuclear ribonucleoprotein U)
- CEMIP2 (cell migration inducing hyaluronidase 2)
- MGAT5 (alpha-1,6-mannosylglycoprotein 6-beta-N-acetylglucosaminyltransferase)
- OLA1 (Obg like ATPase 1)
- IARS1 (isoleucyl-tRNA synthetase 1)
- YARS1 (tyrosyl-tRNA synthetase 1)
- APLP2 (amyloid beta precursor like protein 2)
- RALGAPA2 (Ral GTPase activating protein catalytic subunit alpha 2)
- LUC7L3 (LUC7 like 3 pre-mRNA splicing factor)
- PTPRG (protein tyrosine phosphatase receptor type G)
- SLC2A3 (solute carrier family 2 member 3)
- BRD2 (bromodomain containing 2)
- RYBP (RING1 and YY1 binding protein)
- MAP2K1 (mitogen-activated protein kinase kinase 1)
- GRB10 (growth factor receptor bound protein 10)
- HNRNPDL (heterogeneous nuclear ribonucleoprotein D like)
- HELZ (helicase with zinc finger)
- BIRC6 (baculoviral IAP repeat containing 6)
- PFKFB3 (6-phosphofructo-2-kinase/fructose-2,6-biphosphatase 3)
- EIF5 (eukaryotic translation initiation factor 5)
- RERE (arginine-glutamic acid dipeptide repeats)
- NUFIP2 (nuclear FMR1 interacting protein 2)
- FRAS1 (Fraser extracellular matrix complex subunit 1)
- SLC7A1 (solute carrier family 7 member 1)
- HUWE1 (HECT, UBA and WWE domain containing E3 ubiquitin protein ligase 1)
- MYO1B (myosin IB)
- PDXDC1 (pyridoxal dependent decarboxylase domain containing 1)
- CCNH (cyclin H)
- CDKAL1 (CDKAL1 threonylcarbamoyladenosine tRNA methylthiotransferase)

Decreased expression (100):
- PTMA (prothymosin alpha)
- GAPDH (glyceraldehyde-3-phosphate dehydrogenase)
- AHNAK (AHNAK nucleoprotein)
- HSPA5 (heat shock protein family A (Hsp70) member 5)
- FAT1 (FAT atypical cadherin 1)
- HSP90B1 (heat shock protein 90 beta family member 1)
- TPT1 (tumor protein, translationally-controlled 1)
- TMSB10 (thymosin beta 10)
- TPM4 (tropomyosin 4)
- EZR (ezrin)
- MED13L (mediator complex subunit 13L)
- RPS6 (ribosomal protein S6)
- KRT18 (keratin 18)
- RPS8 (ribosomal protein S8)
- RPLP0 (ribosomal protein lateral stalk subunit P0)
- ARL6IP1 (ARL6 interacting reticulophagy regulator 1)
- KRT19 (keratin 19)
- RAD21 (RAD21 cohesin complex component)
- PKM (pyruvate kinase M1/2)
- SCD (stearoyl-CoA desaturase)
- RPL35A (ribosomal protein L35a)
- S100A10 (S100 calcium binding protein A10)
- MKI67 (marker of proliferation Ki-67)
- KRT8 (keratin 8)
- MT2A (metallothionein 2A)
- AKAP9 (A-kinase anchoring protein 9)
- TNRC6B (trinucleotide repeat containing adaptor 6B)
- ANXA2 (annexin A2)
- ACTG1 (actin gamma 1)
- RPS24 (ribosomal protein S24)
- VCL (vinculin)
- OGA (O-GlcNAcase)
- S100A9 (S100 calcium binding protein A9)
- TAX1BP1 (Tax1 binding protein 1)
- HMGB2 (high mobility group box 2)
- MBD5 (methyl-CpG binding domain protein 5)
- SDC4 (syndecan 4)
- RPLP1 (ribosomal protein lateral stalk subunit P1)
- NFAT5 (nuclear factor of activated T cells 5)
- RPL34 (ribosomal protein L34)
- ZBTB20 (zinc finger and BTB domain containing 20)
- RAD51B (RAD51 paralog B)
- CENPF (centromere protein F)
- APBB2 (amyloid beta precursor protein binding family B member 2)
- RB1CC1 (RB1 inducible coiled-coil 1)
- TOP2A (DNA topoisomerase II alpha)
- RRBP1 (ribosome binding protein 1)
- KLF6 (KLF transcription factor 6)
- RPL26 (ribosomal protein L26)
- RPLP2 (ribosomal protein lateral stalk subunit P2)
- HMGA1 (high mobility group AT-hook 1)
- PAN3 (poly(A) specific ribonuclease subunit PAN3)
- RPS21 (ribosomal protein S21)
- RPL11 (ribosomal protein L11)
- CD2AP (CD2 associated protein)
- PERP (p53 apoptosis effector related to PMP22)
- MYOF (myoferlin)
- NUCKS1 (nuclear casein kinase and cyclin dependent kinase substrate 1)
- HMGB1 (high mobility group box 1)
- PLAUR (plasminogen activator, urokinase receptor)
- RPS27A (ribosomal protein S27a)
- PNRC1 (proline rich nuclear receptor coactivator 1)
- HBP1 (HMG-box transcription factor 1)
- CCND1 (cyclin D1)
- EGFR (epidermal growth factor receptor)
- EPCAM (epithelial cell adhesion molecule)
- PHF3 (PHD finger protein 3)
- CALM2 (calmodulin 2)
- SLC38A2 (solute carrier family 38 member 2)
- S100A6 (S100 calcium binding protein A6)
- RPL8 (ribosomal protein L8)
- TUBA1B (tubulin alpha 1b)
- RSF1 (remodeling and spacing factor 1)
- RAB1A (RAB1A, member RAS oncogene family)
- RICTOR (RPTOR independent companion of MTOR complex 2)
- TPI1 (triosephosphate isomerase 1)
- SERPINB1 (serpin family B member 1)
- CNOT2 (CCR4-NOT transcription complex subunit 2)
- TBC1D4 (TBC1 domain family member 4)
- GOLGB1 (golgin B1)
- HOXB3 (homeobox B3)
- RPS15 (ribosomal protein S15)
- SERINC1 (serine incorporator 1)
- MYL12A (myosin light chain 12A)
- MYL12B (myosin light chain 12B)
- BNIP3L (BCL2 interacting protein 3 like)
- YWHAZ (tyrosine 3-monooxygenase/tryptophan 5-monooxygenase activation protein zeta)
- SHROOM3 (shroom family member 3)
- ELF2 (E74 like ETS transcription factor 2)
- RBM39 (RNA binding motif protein 39)
- RPL35 (ribosomal protein L35)
- HSP90AA1 (heat shock protein 90 alpha family class A member 1)
- CCNI (cyclin I)
- RPS13 (ribosomal protein S13)
- TCF12 (transcription factor 12)
- UBE2B (ubiquitin conjugating enzyme E2 B)
- SBF2 (SET binding factor 2)
- CIRSR (corepressor of RBPJ and splicing regulator)
- MYO9A (myosin IXA)
- GNB1 (G protein subunit beta 1)

Gene set: c-Kit-IN-1_HCT15
c-Kit-IN-1 perturbation in HCT15 cell line (Tahoe Therapeutics)
